Set: CPC006 HCT116 6H-chemistry 2804-10.0
Species: Homo sapiens
Database: Enrichr library LINCS L1000 Chem Pert
Set type: genes differentially expressed after treatment with a drug or compound
Resource: https://clue.io/

Up-regulated or higher (210):
AASS, ABCF2, ACAA2, ADCY2, ADCYAP1, ADH5, ADRA1A, AK2, AKAP13, AKAP8L, AKAP9, ALDOB, ANKRA2, ANKRD12, AP1M2, AP2S1, APEH, APOE, AQP1, ARHGEF3, ARL2BP, ASCC1, ASRGL1, ATP1A1, AURKA,
BAP1, BATF, BCLAF1, BNC2, BSPRY, C11ORF48, C11orf71, C1QA, CAPZA2, CASP1, CCDC59, CCL25, CCND2, CCNF, CD44, CD81, CDC14B, CDHR1, CDK17, CEP104, CEP68, CEP72, CETN1, CFH, CHD8,
CHRM3, CLN3, CLN5, CLTA, CLU, CNTN1, COCH, COL1A1, COPZ2, CPD, DBH, DCAF11, DCTD, DDX18, DICER1, DNAI2, DR1, DSG2, DTL, DTNA, DVL1, EDA, EDA2R, EDEM3, EI24,
ENSA, EP300, EPOR, EPS8, ERLIN1, ESR1, ETV2, FABP5, FAM149B1, FBL, FBLN1, FBXL12, FN1, FOXC2, FTSJ1, GAS2, GPC1, GULP1, GYG2, HAVCR1, HAX1, HBB, HEBP1, HEMK1, HERC6,
HLF, HLTF, HNF4G, HNRNPA3, HOMER2, HSP90B1, HSPG2, HSPH1, HTR5A, IER3IP1, IFT81, IGF1R, IGHM, IGSF9B, IL16, INF2, INHBE, IQCH, ISOC1, ISYNA1, ITGA4, ITGB3, JPT2, JUN, KCNK1,
KCNMA1, KHDC4, KIF5C, LAP3, LDB1, LDB3, LOXL1, LPCAT4, MAP2K2, MEIS3P1, MELK, MIA2, MNAT1, MPIG6B, MROH9, MSX1, MT1G, MTMR7, NABP1, NAXD, NBR1, NCR3, NPBWR2, NPEPL1, NPHP4,
NPM1, NQO2, NR2F6, NREP, NUSAP1, ODR4, P4HA2, PAX4, PHGDH, PKP3, PLCE1, PLXDC1, PLXNA1, PMP22, PNLIPRP2, POLD4, POU3F2, PPID, PRCP, PTK2B, PTPN13, PTPN22, RARB, REEP4, RETREG2,
RFPL2, RFX1, RHOV, RITA1, RNASEH2A, RTCB, SH3BP5, SLC5A6, SMC1A, SMC3, SNCA, SSTR3, ST3GAL6, STIMATE, STX1A, TANC2, TBC1D1, TCERG1, TMEM97, TRIM13, UBE2C, UBQLN2, ULK2, UTP14A, VWA7,
WNT7A, WSB2, ZC3H7B, ZFAND5, ZNF329, ZNF443, ZNF586, ZWILCH, ZWINT, ZXDB

Down-regulated or lower (52):
- ABHD5 (abhydrolase domain containing 5, lysophosphatidic acid acyltransferase)
- AFF1 (ALF transcription elongation factor 1)
- ALDH6A1 (aldehyde dehydrogenase 6 family member A1)
- ANKRD46 (ankyrin repeat domain 46)
- ARHGDIA (Rho GDP dissociation inhibitor alpha)
- ATF4 (activating transcription factor 4)
- ATG2B (autophagy related 2B)
- ATP6V0C (ATPase H+ transporting V0 subunit c)
- ATRX (ATRX chromatin remodeler)
- ATXN7L1 (ataxin 7 like 1)
- B4GALT1 (beta-1,4-galactosyltransferase 1)
- BAHCC1 (BAH domain and coiled-coil containing 1)
- BHLHE40 (basic helix-loop-helix family member e40)
- BPIFA1 (BPI fold containing family A member 1)
- BRD4 (bromodomain containing 4)
- CD14 (CD14 molecule)
- CD209 (CD209 molecule)
- CD82 (CD82 molecule)
- CDK13 (cyclin dependent kinase 13)
- CHRNG (cholinergic receptor nicotinic gamma subunit)
- CRYZ (crystallin zeta)
- DAXX (death domain associated protein)
- DCTN1 (dynactin subunit 1)
- DDR2 (discoidin domain receptor tyrosine kinase 2)
- DKC1 (dyskerin pseudouridine synthase 1)
- EGFR (epidermal growth factor receptor)
- EHBP1 (EH domain binding protein 1)
- FBN1 (fibrillin 1)
- FBXO11 (F-box protein 11)
- FZD7 (frizzled class receptor 7)
- GABRA4 (gamma-aminobutyric acid type A receptor subunit alpha4)
- GAR1 (GAR1 ribonucleoprotein)
- GINS1 (GINS complex subunit 1)
- GRB10 (growth factor receptor bound protein 10)
- GRIK3 (glutamate ionotropic receptor kainate type subunit 3)
- GTF2IRD1 (GTF2I repeat domain containing 1)
- HBS1L (HBS1 like translational GTPase)
- HLA-DMA (major histocompatibility complex, class II, DM alpha)
- HLA-DRA (major histocompatibility complex, class II, DR alpha)
- IPO13 (importin 13)
- JADE2 (jade family PHD finger 2)
- JMJD6 (jumonji domain containing 6, arginine demethylase and lysine hydroxylase)
- KRIT1 (KRIT1 ankyrin repeat containing)
- LINC01565 (long independently transcribed non-coding RNA 1565)
- MMP1 (matrix metallopeptidase 1)
- NTRK2 (neurotrophic receptor tyrosine kinase 2)
- NUS1P3 (NUS1 pseudogene 3)
- PTPRA (protein tyrosine phosphatase receptor type A)
- RAC2 (Rac family small GTPase 2)
- RECK (reversion inducing cysteine rich protein with kazal motifs)
- RUVBL1 (RuvB like AAA ATPase 1)
- SHC1 (SHC adaptor protein 1)
